Organism: Homo sapiens
Source: Harmonizome dataset LINCS L1000 CMAP Chemical Perturbation Consensus Signatures
Set type: small molecule perturbation
Association: gene-small molecule associations by differential expression of gene following small molecule perturbation
Measurement: gene expression by L1000 assay

Increased expression (7):
- ICAM1 (intercellular adhesion molecule 1)
- CASP10 (caspase 10)
- C5 (complement C5)
- KLHDC2 (kelch domain containing 2)
- RASA1 (RAS p21 protein activator 1)
- SLC15A2 (solute carrier family 15 member 2)
- PLSCR1 (phospholipid scramblase 1)

Decreased expression (8):
- CDC25B (cell division cycle 25B)
- IARS2 (isoleucyl-tRNA synthetase 2, mitochondrial)
- TNFRSF21 (TNF receptor superfamily member 21)
- TRAPPC6A (trafficking protein particle complex subunit 6A)
- PARP2 (poly(ADP-ribose) polymerase 2)
- HS2ST1 (heparan sulfate 2-O-sulfotransferase 1)
- GLI2 (GLI family zinc finger 2)
- CA12 (carbonic anhydrase 12)

Set: suxibuzone
A member of the class of pyrazolidines that is phenylbutazone which is substituted by a 3-carboxypropanoylmethyl group at the 4-position. Suxibuzone is a prodrug for phenylbutazone and is commonly used as an anti-inflammatory drug in horses. (Chemical Entities of Biological Interest Ontology, CHEBI_32173)
